Gene set: CRCGN017_MCF10A.WT.HP_24H:L07
Species: Homo sapiens
Database: Harmonizome dataset Carcinogenome Chemical Perturbation Carcinogenicity Signatures
Description: acrylonitrile 114.27 um perturbation at 24 h in MCF10A.WT.HP (Carcinogenome)
Set type: small molecule perturbation
Association: gene-small molecule perturbation associations by differential expression of gene following small molecule perturbation
Measurement: gene expression by L1000 assay

Increased expression (4):
EPHB2, ACAA1, SLC27A3, PACSIN3

Decreased expression (7):
- PCCB (propionyl-CoA carboxylase subunit beta)
- ATP6V1D (ATPase H+ transporting V1 subunit D)
- GDF15 (growth differentiation factor 15)
- RGS2 (regulator of G protein signaling 2)
- SLC7A5 (solute carrier family 7 member 5)
- AKR7A2 (aldo-keto reductase family 7 member A2)
- TRIB3 (tribbles pseudokinase 3)
